PH-797804_A-172
Homo sapiens, Harmonizome dataset Tahoe Therapeutics Tahoe 100M Perturbation Atlas

PH-797804 perturbation in A-172 cell line (Tahoe Therapeutics)

Set type: drug perturbation
Association: gene-drug perturbation associations by differential expression of gene following drug perturbation
Measurement: gene expression by RNA-seq

Increased expression (100):
- MT2A (metallothionein 2A)
- KCNMA1 (potassium calcium-activated channel subfamily M alpha 1)
- HSPA5 (heat shock protein family A (Hsp70) member 5)
- NDRG1 (N-myc downstream regulated 1)
- HNRNPH1 (heterogeneous nuclear ribonucleoprotein H1)
- PTMA (prothymosin alpha)
- LDHA (lactate dehydrogenase A)
- SQSTM1 (sequestosome 1)
- RHOBTB3 (Rho related BTB domain containing 3)
- ARL6IP1 (ARL6 interacting reticulophagy regulator 1)
- RPL37A (ribosomal protein L37a)
- RPS3 (ribosomal protein S3)
- TPT1 (tumor protein, translationally-controlled 1)
- TRIO (trio Rho guanine nucleotide exchange factor)
- NAV2 (neuron navigator 2)
- DLG1 (discs large MAGUK scaffold protein 1)
- RABGEF1 (RAB guanine nucleotide exchange factor 1)
- B2M (beta-2-microglobulin)
- ARHGEF10 (Rho guanine nucleotide exchange factor 10)
- HSP90B1 (heat shock protein 90 beta family member 1)
- RPS12 (ribosomal protein S12)
- PRELID2 (PRELI domain containing 2)
- FLNB (filamin B)
- OGA (O-GlcNAcase)
- TMSB10 (thymosin beta 10)
- SLC25A37 (solute carrier family 25 member 37)
- CD44 (CD44 molecule (IN blood group))
- IRF2BP2 (interferon regulatory factor 2 binding protein 2)
- RPS24 (ribosomal protein S24)
- NAP1L1 (nucleosome assembly protein 1 like 1)
- RPL26 (ribosomal protein L26)
- RPLP1 (ribosomal protein lateral stalk subunit P1)
- LMNA (lamin A/C)
- CSTB (cystatin B)
- DDIT4 (DNA damage inducible transcript 4)
- HSP90AB1 (heat shock protein 90 alpha family class B member 1)
- CAVIN1 (caveolae associated protein 1)
- HDAC9 (histone deacetylase 9)
- BNIP3L (BCL2 interacting protein 3 like)
- RPLP2 (ribosomal protein lateral stalk subunit P2)
- SOX9 (SRY-box transcription factor 9)
- HIVEP2 (HIVEP zinc finger 2)
- RPS8 (ribosomal protein S8)
- FAM107B (family with sequence similarity 107 member B)
- ZEB1 (zinc finger E-box binding homeobox 1)
- ASPH (aspartate beta-hydroxylase)
- SPTBN1 (spectrin beta, non-erythrocytic 1)
- RPL36 (ribosomal protein L36)
- CALR (calreticulin)
- SH3BP5 (SH3 domain binding protein 5)
- CALM1 (calmodulin 1)
- HSP90AA1 (heat shock protein 90 alpha family class A member 1)
- GBE1 (1,4-alpha-glucan branching enzyme 1)
- VIM (vimentin)
- SEC61G (SEC61 translocon subunit gamma)
- RPL31 (ribosomal protein L31)
- POFUT4 (protein O-fucosyltransferase 4)
- RPS27A (ribosomal protein S27a)
- RPL23 (ribosomal protein L23)
- TRA2A (transformer 2 alpha homolog)
- ZFP36L1 (ZFP36 like 1 zinc finger CCCH-type)
- RACK1 (receptor for activated C kinase 1)
- MYH9 (myosin heavy chain 9)
- RPL12 (ribosomal protein L12)
- CELF1 (CUGBP Elav-like family member 1)
- RPL7A (ribosomal protein L7a)
- RPS17 (ribosomal protein S17)
- CLIP2 (CAP-Gly domain containing linker protein 2)
- RPS19 (ribosomal protein S19)
- ZMIZ1 (zinc finger MIZ-type containing 1)
- FMNL2 (formin like 2)
- PPFIBP1 (PPFIB scaffold protein 1)
- S100A6 (S100 calcium binding protein A6)
- SOD2 (superoxide dismutase 2)
- PBX3 (PBX homeobox 3)
- RPS13 (ribosomal protein S13)
- EIF1 (eukaryotic translation initiation factor 1)
- PARP14 (poly(ADP-ribose) polymerase family member 14)
- RASSF8 (Ras association domain family member 8)
- MKNK2 (MAPK interacting serine/threonine kinase 2)
- LRRFIP1 (LRR binding FLII interacting protein 1)
- HIP1 (huntingtin interacting protein 1)
- TAF15 (TATA-box binding protein associated factor 15)
- ATXN1 (ataxin 1)
- STC1 (stanniocalcin 1)
- SLC41A2 (solute carrier family 41 member 2)
- DST (dystonin)
- ARFGEF3 (ARFGEF family member 3)
- ITGB1 (integrin subunit beta 1)
- SIPA1L3 (signal induced proliferation associated 1 like 3)
- MYO9A (myosin IXA)
- VDAC1 (voltage dependent anion channel 1)
- RAI1 (retinoic acid induced 1)
- MYOF (myoferlin)
- RPL35A (ribosomal protein L35a)
- SMG1 (SMG1 nonsense mediated mRNA decay associated PI3K related kinase)
- RPL37 (ribosomal protein L37)
- FNDC3B (fibronectin type III domain containing 3B)
- PTPRF (protein tyrosine phosphatase receptor type F)
- SMYD3 (SET and MYND domain containing 3)

Decreased expression (100):
- IGFBP3 (insulin like growth factor binding protein 3)
- MDM2 (MDM2 proto-oncogene)
- ADAMTS6 (ADAM metallopeptidase with thrombospondin type 1 motif 6)
- SERPINE1 (serpin family E member 1)
- FN1 (fibronectin 1)
- SUCNR1 (succinate receptor 1)
- GAPDH (glyceraldehyde-3-phosphate dehydrogenase)
- KCNQ5 (potassium voltage-gated channel subfamily Q member 5)
- COL8A1 (collagen type VIII alpha 1 chain)
- LOX (lysyl oxidase)
- COL5A1 (collagen type V alpha 1 chain)
- PLAT (plasminogen activator, tissue type)
- COL5A2 (collagen type V alpha 2 chain)
- PDIA3 (protein disulfide isomerase family A member 3)
- ABI3BP (ABI family member 3 binding protein)
- FOSL1 (FOS like 1, AP-1 transcription factor subunit)
- CD99 (CD99 molecule (Xg blood group))
- P4HB (prolyl 4-hydroxylase subunit beta)
- CACNA2D3 (calcium voltage-gated channel auxiliary subunit alpha2delta 3)
- ZC3HAV1 (zinc finger CCCH-type containing, antiviral 1)
- COL1A2 (collagen type I alpha 2 chain)
- DCBLD2 (discoidin, CUB and LCCL domain containing 2)
- SPARC (secreted protein acidic and cysteine rich)
- MAP1B (microtubule associated protein 1B)
- AKAP12 (A-kinase anchoring protein 12)
- TPM1 (tropomyosin 1)
- WDR43 (WD repeat domain 43)
- IFIT2 (interferon induced protein with tetratricopeptide repeats 2)
- CANX (calnexin)
- DIRAS3 (DIRAS family GTPase 3)
- CRIM1 (cysteine rich transmembrane BMP regulator 1)
- PRSS23 (serine protease 23)
- KLF7 (KLF transcription factor 7)
- CUX1 (cut like homeobox 1)
- ITGA5 (integrin subunit alpha 5)
- IFITM1 (interferon induced transmembrane protein 1)
- FLT1 (fms related receptor tyrosine kinase 1)
- MX2 (MX dynamin like GTPase 2)
- SCD (stearoyl-CoA desaturase)
- LY6E (lymphocyte antigen 6 family member E)
- KRT81 (keratin 81)
- SORBS2 (sorbin and SH3 domain containing 2)
- ABCA1 (ATP binding cassette subfamily A member 1)
- S100A10 (S100 calcium binding protein A10)
- MEIS2 (Meis homeobox 2)
- DCLK2 (doublecortin like kinase 2)
- TNFRSF10B (TNF receptor superfamily member 10b)
- TNS3 (tensin 3)
- POTEF (POTE ankyrin domain family member F)
- BCL2L1 (BCL2 like 1)
- SEMA5A (semaphorin 5A)
- ACTG1 (actin gamma 1)
- SRPK2 (SRSF protein kinase 2)
- RSAD2 (radical S-adenosyl methionine domain containing 2)
- SPDL1 (spindle apparatus coiled-coil protein 1)
- RUNX1 (RUNX family transcription factor 1)
- MRPS6 (mitochondrial ribosomal protein S6)
- LAMC1 (laminin subunit gamma 1)
- EGLN1 (egl-9 family hypoxia inducible factor 1)
- ASCC3 (activating signal cointegrator 1 complex subunit 3)
- LAMB1 (laminin subunit beta 1)
- ZMAT3 (zinc finger matrin-type 3)
- IL7R (interleukin 7 receptor)
- FGF13 (fibroblast growth factor 13)
- LDLRAD4 (low density lipoprotein receptor class A domain containing 4)
- PPIB (peptidylprolyl isomerase B)
- JAZF1 (JAZF zinc finger 1)
- GULP1 (GULP PTB domain containing engulfment adaptor 1)
- OASL (2'-5'-oligoadenylate synthetase like)
- LRRC17 (leucine rich repeat containing 17)
- ITPRIP (inositol 1,4,5-trisphosphate receptor interacting protein)
- SLC38A1 (solute carrier family 38 member 1)
- RIGI (RNA sensor RIG-I)
- HSPB1 (heat shock protein family B (small) member 1)
- COL1A1 (collagen type I alpha 1 chain)
- DGKG (diacylglycerol kinase gamma)
- IFI27 (interferon alpha inducible protein 27)
- PPM1D (protein phosphatase, Mg2+/Mn2+ dependent 1D)
- SAMD9 (sterile alpha motif domain containing 9)
- PCDH7 (protocadherin 7)
- TAGLN2 (transgelin 2)
- MSANTD3 (Myb/SANT DNA binding domain containing 3)
- CSNK1A1 (casein kinase 1 alpha 1)
- DKK3 (dickkopf Wnt signaling pathway inhibitor 3)
- RNF145 (ring finger protein 145)
- VEGFC (vascular endothelial growth factor C)
- ATP13A3 (ATPase 13A3)
- RASAL2 (RAS protein activator like 2)
- LRPPRC (leucine rich pentatricopeptide repeat containing)
- DKK1 (dickkopf Wnt signaling pathway inhibitor 1)
- BMPR2 (bone morphogenetic protein receptor type 2)
- MED13L (mediator complex subunit 13L)
- INSIG1 (insulin induced gene 1)
- FTH1 (ferritin heavy chain 1)
- PSG4 (pregnancy specific beta-1-glycoprotein 4)
- ADAM9 (ADAM metallopeptidase domain 9)
- PLCB4 (phospholipase C beta 4)
- TENM3 (teneurin transmembrane protein 3)
- P4HA2 (prolyl 4-hydroxylase subunit alpha 2)
- PODXL (podocalyxin like)
